Organism: Homo sapiens
Source: Harmonizome dataset CM4AI KOLF21J CRISPRi Gene Perturbation Atlas
Set type: gene perturbation
Association: gene-gene perturbation associations by differential expression of gene A following perturbation of gene B
Measurement: gene expression by RNA-seq

Increased expression (217):
RNF17, FAM90A1, SIGLEC9, ADH1A, NEU4, TCAF2, SLC39A5, GFI1, TRPV6, CCL5, SIRPB2, RIMBP2, VCX2, ASB15, CHRND, SCGN, ROBO4, DUXA, SLC35G5, HYAL4, CACNG1, CLEC5A, ANKRD30B, OR6B1, CD226,
ASCL1, AOC1, BANF2, GPRC5A, TAS2R46, RBP4, FAM81B, CNDP1, CX3CR1, CRYGB, ASGR2, GRP, PNLDC1, CYP4A22, SLC10A5, ARSH, GRAP2, CATSPERH, TMEM275, CCDC9B, TRPC7, TMPRSS7, MYEOV, TBX10, FAM228A,
GATA3, CCDC198, ANKRD40CL, CFAP119, SPATA31G1, SPMIP9, OR56B2, SPAAR, H4C14, MEIOSIN, GARIN1A, CABCOCO1, CSAG3, DYNAP, DEFB1, PRB4, PCDHA8, COX7A1, LIPC, SLC22A16, P2RY6, OR5P3, KCNG4, MIP, LYLDT1,
NPIPB8, PNPLA1, ABHD15, PTH, PGLYRP2, CDKN2A, PRR18, C1QL2, HLF, SLC32A1, EXTL1, KLK12, RAD21L1, HAMP, CCDC159, PALMD, PRR35, CRYBA1, CRHBP, RPA4, CTSS, DAW1, SLC38A3, RIBC1, CST1,
SLC7A9, AKNAD1, NPHS2, PCP2, NOX3, TAF7L, C11orf91, CDH10, CCDC27, C2CD4B, NUPR1, COMP, FATE1, ADAM7, HOPX, FOXP2, NYX, CLCA1, TM4SF19, ITGAM, APOL1, LRRN4, ECM1, ALOX15B, ACKR2,
FAM25G, EVI2A, EIF4E1B, EPX, NPAS4, NLRP14, OR13A1, CASQ2, ADCY4, LGALS14, ABCD2, LGALS12, ASTL, DEFB135, POU4F1, FBXO39, LRRC32, TBPL2, PLA2G4D, CMTM5, RIPK3, ABTB1, CD70, HSD3B7, RSBN1L,
SH2D4B, ARHGEF38, PROC, CCNA1, ANKFN1, LRRC39, B3GNT9, CDKL1, MYO9B, SLBP, SFXN2, NUDT19, C8orf48, PLA2G6, PSTPIP2, RPL19, DNAL1, HAUS7, LCOR, INHA, ZNF365, DPPA3, HYPK, GRM8, CDC73,
REP15, ATXN10, DYRK3, SMARCD2, GOLT1A, ANKRD42, ZNF713, ACAT1, FBXW4, ZNF790, ZNF227, FBXO43, PRDM16, CEP295NL, HAS1, MTTP, GJB3, ST6GALNAC3, PURB, FBXO32, RRM1, FCHO2, PIH1D2, VANGL2, RIMS2,
MARCHF11, TADA2B, ASMTL, ZNF254, DPY19L1, SOCS1, ZFHX3, PCMTD1, SLC6A6, POLD4, PPP2R3C, ADH5, RNF170, ZNF414, SLC60A2, CYP2S1, RIC8A

Decreased expression (105):
- GPR83 (G protein-coupled receptor 83)
- C1orf116 (chromosome 1 open reading frame 116)
- IL21R (interleukin 21 receptor)
- ACOT1 (acyl-CoA thioesterase 1)
- DNAH12 (dynein axonemal heavy chain 12)
- NFAM1 (NFAT activating protein with ITAM motif 1)
- TNFSF13B (TNF superfamily member 13b)
- C9orf57 (chromosome 9 open reading frame 57)
- YY2 (YY2 transcription factor)
- IL17REL (interleukin 17 receptor E like)
- STAB1 (stabilin 1)
- HIPK4 (homeodomain interacting protein kinase 4)
- P2RX7 (purinergic receptor P2X 7)
- WDR93 (WD repeat domain 93)
- SPINK13 (serine peptidase inhibitor Kazal type 13)
- POTEF (POTE ankyrin domain family member F)
- SCIN (scinderin)
- ADAM8 (ADAM metallopeptidase domain 8)
- PRICKLE4 (prickle planar cell polarity protein 4)
- SYCP1 (synaptonemal complex protein 1)
- CFAP74 (cilia and flagella associated protein 74)
- SPOCK2 (SPARC (osteonectin), cwcv and kazal like domains proteoglycan 2)
- INSM1 (INSM transcriptional repressor 1)
- ABHD1 (abhydrolase domain containing 1)
- ZNF582 (zinc finger protein 582)
- SAMD5 (sterile alpha motif domain containing 5)
- HRH4 (histamine receptor H4)
- NHLH2 (nescient helix-loop-helix 2)
- RPS6KB1 (ribosomal protein S6 kinase B1)
- ENTPD2 (ectonucleoside triphosphate diphosphohydrolase 2)
- KCNF1 (potassium voltage-gated channel modifier subfamily F member 1)
- COLEC10 (collectin subfamily member 10)
- TUBA8 (tubulin alpha 8)
- PCDHGA1 (protocadherin gamma subfamily A, 1)
- TMEM160 (transmembrane protein 160)
- MYH2 (myosin heavy chain 2)
- LAT (linker for activation of T cells)
- NRAS (NRAS proto-oncogene, GTPase)
- HSP90AA1 (heat shock protein 90 alpha family class A member 1)
- NADSYN1 (NAD synthetase 1)
- GPX3 (glutathione peroxidase 3)
- RASSF6 (Ras association domain family member 6)
- FMO1 (flavin containing dimethylaniline monoxygenase 1)
- PGBD4 (piggyBac transposable element derived 4)
- F2RL2 (coagulation factor II thrombin receptor like 2)
- SELENOO (selenoprotein O)
- ASNS (asparagine synthetase (glutamine-hydrolyzing))
- MDN1 (midasin AAA ATPase 1)
- TAC1 (tachykinin precursor 1)
- ANGPTL7 (angiopoietin like 7)
- CDC16 (cell division cycle 16)
- OTUD6B (OTU deubiquitinase 6B)
- RPL5 (ribosomal protein L5)
- TSLIG3A (tRNA splicing ligase complex subunit 3A)
- TADA3 (transcriptional adaptor 3)
- SPRYD4 (SPRY domain containing 4)
- GSTP1 (glutathione S-transferase pi 1)
- TMEM230 (transmembrane protein 230)
- SLC19A1 (solute carrier family 19 member 1)
- HINT3 (histidine triad nucleotide binding protein 3)
- UNC5CL (unc-5 family C-terminal like)
- WNT5A (Wnt family member 5A)
- XBP1 (X-box binding protein 1)
- INAFM1 (InaF motif containing 1)
- CSNK1G2 (casein kinase 1 gamma 2)
- HTR2C (5-hydroxytryptamine receptor 2C)
- ATP6AP1 (ATPase H+ transporting accessory protein 1)
- RGS22 (regulator of G protein signaling 22)
- ZSCAN9 (zinc finger and SCAN domain containing 9)
- EEF1AKMT2 (EEF1A lysine methyltransferase 2)
- MEX3B (mex-3 RNA binding family member B)
- TM7SF3 (transmembrane 7 superfamily member 3)
- TMC7 (transmembrane channel like 7)
- DTYMK (deoxythymidylate kinase)
- NICOL1 (NELL2 interacting cell ontogeny regulator 1)
- MCM6 (minichromosome maintenance complex component 6)
- MICALL1 (MICAL like 1)
- PIAS4 (protein inhibitor of activated STAT 4)
- PCDHGC3 (protocadherin gamma subfamily C, 3)
- SMYD4 (SET and MYND domain containing 4)
- ZGLP1 (zinc finger GATA like protein 1)
- ATM (ATM serine/threonine kinase)
- DNAJB14 (DnaJ heat shock protein family (Hsp40) member B14)
- SLC10A4 (solute carrier family 10 member 4)
- SOX21 (SRY-box transcription factor 21)
- COQ10B (coenzyme Q10B)
- PPIL4 (peptidylprolyl isomerase like 4)
- PAG1 (phosphoprotein membrane anchor with glycosphingolipid microdomains 1)
- RPL39L (ribosomal protein L39 like)
- RASD1 (ras related dexamethasone induced 1)
- TTC28 (tetratricopeptide repeat domain 28)
- ASB18 (ankyrin repeat and SOCS box containing 18)
- KIAA1958 (KIAA1958)
- COX14 (cytochrome c oxidase assembly factor COX14)
- CYLD (CYLD lysine 63 deubiquitinase)
- ZNF154 (zinc finger protein 154)
- ARPC5L (actin related protein 2/3 complex subunit 5 like)
- RNF217 (ring finger protein 217)
- GCSH (glycine cleavage system protein H)
- DHX40 (DEAH-box helicase 40)
- GRIP1 (glutamate receptor interacting protein 1)
- ABITRAM (actin binding transcription modulator)
- PDE2A (phosphodiesterase 2A)
- NRG2 (neuregulin 2)
- GDPD5 (glycerophosphodiester phosphodiesterase domain containing 5)

Set: FAM98A
family with sequence similarity 98, member A.  (NCBI Entrez Gene Database, 25940)
